GSE248770 0 V 1 SORAFENIB HUMAN (part 2 of 2)
Homo sapiens, Enrichr library RummaGEO DrugPerturbations 2025

Study: GSE248770
Set type: genes differentially expressed after treatment with a drug or compound
Resource: https://rummageo.com/

Up-regulated or higher, continued:
UPRT, NUP160, PRPSAP1, LLGL2, DNAJA1, SLC39A4, PCNX1, BCAS2, MAPK1, SYNPO, CARD14, EPS8L2, NQO1, TRAF4, CERT1, PLEKHH1, RPS3, ZNF134, DPH7, CLTCL1, SLC12A4, PIK3CB, PTPN21, VWA7, APOOL,
IFNAR2, MARK1, UAP1L1, ECH1, CACHD1, MTARC1

Down-regulated or lower (1751):
PIAS3, DTNB, MAN2B1, CHST6, GTF3C3, FAM219B, NMNAT1, REEP6, GABPA, PGM1, IFI44L, LAPTM4B, KIF7, SF3A3, AKR1C1, MLLT11, NCBP2, C8orf74, KCNMA1, PLAUR, PLOD3, OR2W3, PNKP, CASP8AP2, ADRA1D,
TIAM1, LEPROT, GMPPB, SH3KBP1, B4GALT1, ALDH1L2, METTL17, MYH10, CXCR4, MKX, NUP93, SPCS3, LPAR3, SLC71A2, HERPUD2, CCDC80, SPPL2B, ASF1B, ANK2, SH3BGRL, ATF4, CDH2, TMEM67, PRKAG1, HIRIP3,
UBE4B, DDX60L, PRRC2C, N4BP3, ARTN, ALX4, SHANK3, H2AJ, PPFIBP1, EPN2, GBP5, TBCK, ISL1, GPT2, MT1E, DDR2, NLGN2, CA12, CYB5D2, CHEK2, MAP3K20, RUMY2, BRD1, RBBP4, VEGFA,
CLCN3, NMRAL1, TTLL3, METTL25B, TRIM6-TRIM34, TMEM9, CENPF, CD248, ACP3, TIMP1, MOGS, WDR83OS, DHDDS, ITPRID2, MAP4, RSRC2, CCDC77, IFT140, SLC7A2, MATCAP1, CCDC69, SEPTIN6, PCSK7, SPOCK1, PCSK1,
TM9SF1, FKBP14, ANP32E, FBXL19, SLC16A2, HEY1, ITGB3, SORL1, QARS1, PRICKLE2, PLPP6, TRIQK, AK3, PSPH, NEURL1B, ASPH, MRPS17, GANAB, ATM, BCAR3, SMIM14, DCLK2, ADAMTS6, CFH, ECSCR,
SCAMP4, ALDOC, HDGFL2, GTPBP2, IRAK2, ITGA3, QPRT, VPS29, BAG1, CCT8, ASCC3, HAS2, NEK10, SBNO1, LYPD3, NR1D1, PTX3, MRPL52, CD68, HOMER3, TMEM59, NPRL3, NAPG, C6orf141, XRCC6,
CTSL, ATP8B3, PRDM10, GARS1, ARSJ, ZFP36L1, KIF13A, HECTD1, C6orf120, C19orf25, F2RL1, POLR2G, LTBP1, SLC39A7, SLC25A15, LARP6, AP2A1, KLHL24, GYPC, ABCC1, WLS, BTBD3, MYO10, CERS4, TRIM5,
IGFBP6, EIF3I, ZNF462, GRAMD1B, BRAT1, GALNT10, SLC31A1, SLITRK6, UBXN1, LY6K, TAC4, VMP1, PHB2, SLC9A7, FAM234A, IMPA1, PARP2, SPSB3, TRIM69, GLMN, CCL5, EIF2AK1, UACA, IL7R, DPY19L1,
CDH15, TCF7L2, CARM1, ARPC1B, UBE2C, SLC12A6, KNOP1, THY1, LDOC1, NCKIPSD, AHCYL1, LTBR, EID1, CXCL3, RAB43, AIFM1, CLSTN1, TAGLN2, RNASEH2A, CPZ, GPC5, MYCBP2, NEK1, VAV3, ANKZF1,
NACC1, EREG, EIF2D, GLS2, ZNF598, ALG12, ABLIM3, ABCG2, TSC2, PEX14, RASSF9, LYRM1, GBP1, EXT2, LAMB3, MYZAP, H2BC5, ZNF608, GNPTAB, P3H1, WDR26, LGALS8, DSCAM, PYURF, JAK3,
SDC2, TRAPPC5, TRIR, COG8, ENSA, LRFN1, ZFP91, ERO1B, NMNAT2, PLEKHA4, BCORL1, GDNF, EML6, NT5E, HHIPL2, ZFP57, POFUT2, ETS1, BTBD2, CA2, PNPLA2, ARL17B, QSOX1, RHOQ, VOPP1,
PITPNC1, PRSS53, CD276, UROD, UFL1, IL13RA1, MTOR, TMTC1, SALL4, CH25H, CACUL1, ADAMTS4, ALDH7A1, HIP1, DNM2, RWDD2B, GSPT1, AKR1B10, SKAP2, PDE7A, PKN1, FAM124A, SEMA3D, LYST, TECR,
ARF1, PTPN11, NDUFAF1, UVSSA, IGSF9B, HPGD, WDR75, WHRN, SLC6A15, EFEMP1, CCDC50, PLIN2, MBD5, CALHM2, PARP1, PAFAH1B2, BAIAP3, XKR8, DOT1L, KYNU, DEPTOR, USB1, MRPL4, MED23, MYLIP,
TOMM34, SLC2A13, ACTL8, C12orf57, L3MBTL1, NEDD4, H1-0, VASH1, SLC35H1, BTG1, HDAC8, PHLDB1, TMBIM6, C8orf82, LTBP3, IFI27L2, TADA3, PNPLA6, PSAT1, VIT, PCOLCE2, OSGIN2, PDP2, LOC112694756, PRKCSH,
ARHGEF12, CD82, PLOD2, KMT5A, MAP2K6, NSMAF, SIPA1L1, SRSF4, AMZ1, IFIT3, MTMR11, PPIC, MAP1B, NUF2, CDK2, EIF4G3, GRINA, HTRA1, RBP5, ARPC5, LGMN, DPP9, PPP1R3E, AP3D1, FAM167A,
TULP3, STAC, RARG, STMN1, IFIT2, ECM1, MYO1G, HNRNPH2, IRX3, HOXA4, EPAS1, DOCK6, KRT40, RAP1GDS1, MXRA8, TPST1, VGLL3, PGBD5, TBX3, TMC7, KATNB1, BOD1L1, TMEM51, CCDC28A, CHFR,
PDE4DIP, TENT4A, RPGRIP1L, HECW2, NUDT2, EXOSC10, NOAZFP, OASL, ARMC1, BCL6, MIDN, PDIA4, ARHGAP26, WDR19, PSCA, INPP5J, BTN2A2, CDC50A, TACC3, TSPAN1, UGCG, KRT39, FBXO2, EML3, NAV3,
PITPNM2, SPINT1, THOP1, ACP6, RAB3D, S100A1, HIF1A, WNT5A, UST, UNC5CL, CASP1, PSMD13, TIMP4, RAP1GAP2, FKBP10, DCAF16, RGPD1, PNISR, ITPRIPL2, COPS5, IGSF8, B9D1, SSTR1, VAMP3, PURB,
PDS5A, WDHD1, CAPRIN2, SLC1A5, UTP11, COL4A3, CNOT8, MTRFR, PNMA2, GMNN, BHLHE40, SHMT1, IQCN, TUBB3, HIPK2, RNF24, FAM216A, PCOLCE, MPZL2, TNFRSF25, SP8, PRIM1, DPYD, KLRC4-KLRK1, KIF3C,
PPP1R18, NABP1, ZNF385A, GUSB, TFB1M, FSBP, EVI5L, CSKMT, TNPO2, PRRT1, PSMA2, TAB1, SMARCA5, KLHL2, LAMA4, COPZ1, MTHFR, FMNL3, TBC1D31, METAP1, HEBP2, LLGL1, NLRP4, USP19, SAMD9,
ABHD17A, PHC3, SLC2A12, PM20D1, BCAT1, SMTNL1, PTGER2, YARS1, UGT1A7, ASAP3, MCM4, APP, H6PD, TROAP, EGFLAM, PACSIN2, FKBP9, MBTPS1, KIAA1958, G0S2, NUP210, FAM111A, RPUSD3, CHN1, DHPS,
SNX29, AGTRAP, DIP2A, MARCHF2, PDE3A, MAPK3, SIN3A, SLC29A1, CHTF8, MEX3D, PLXNB3, HLA-E, GRB7, EPOR, MCAM, SLC4A7, DNAJB4, FAU, MRPS34, FSCN1, IL18BP, BCO2, SMPD4, H1-10, CAV1,
PTPN6, COASY, SLC35F2, C3, TUBA1A, ARHGEF40, DCAF1, GMPPA, DYNC1LI2, PSMB8, MYL12A, CD81, BST2, SERPINB5, B4GALNT1, ENTPD4, ZUP1, ADGRG6, TLCD3B, SLC39A6, OSBPL7, EIF3G, SLC38A1, ZC3H12A, DCAF15,
PLOD1, MYO9B, EBF2, PDPK1, MRC2, RBM19, VIRMA, TGOLN2, AP2M1, DCBLD1, MSH6, PAPSS1, CCNG1, MTFR1, CD70, HMGN1, RPL22L1, NXPE3, PKD1, RNF144A, TXNIP, DPYSL2, SLC6A7, NUDT21, MCM3AP,
THUMPD1, CEP44, VAPA, CARS1, YIPF2, C1RL, CD47, SMU1, FMNL2, BCKDHA, LSM7, KAT8, SLC1A3, DRAM1, KDM5A, GART, TAS2R1, LGALS9C, COG7, PDIA5, LDLR, DDOST, MICALL2, SUMF2, SHFL,
IFFO2, CPM, HTR7, GPR87, CLIP4, GDPD3, SMIM44, F11R, ARRDC4, TPM2, CCNB1, UBALD2, B4GALNT4, FAN1, THAP2, FGD1, ETS2, LAMP2, SNCG, APOC1, NUDT4, ZFAND6, EPHA5, LRP11, CRYBG1,
TBC1D15, BAZ2B, GGCX, KCNG2, MAP2K2, TRPS1, RHOT2, TMEM69, MAT2B, CDKAL1, NAV2, WNK1, INTS6, SRPX2, COL13A1, DDX11, EPB41L2, CFAP300, SEMA3A, NID2, ZMIZ2, SQOR, ELL2, DEPDC1, UQCC4,
PPIP5K1, NCF2, NCS1, ZNF217, MAD2L2, THOC6, ECE1, TIMM13, LMAN1, SNTB2, AGPS, GABRQ, ADAMTSL4, IFI44, BRD8, AARD, KDELR1, ATP2B4, ZC3H13, LRP10, DNMT1, STK10, NCSTN, CYP1B1, SEZ6L2,
KIF20A, TLN2, MYH15, SELENOF, RABAC1, ECI1, EIF4E, TSPAN13, HIBCH, PRKDC, TENT5A, SIAE, NUTF2, MFGE8, MATN2, SEMA4C, PLRG1, DOCK4, CCNH, RCC2, CD99L2, ITGAV, SMIM10L1, WIPI1, MLF2,
DNAJC12, H2BC21, PRTG, APOL6, CDK14, WDR27, CDYL, MINDY4, BMP1, TFPI2, BAZ2A, SMOX, ARHGAP40, ZNF558, IARS1, ASNS, USP5, NCAPD2, UQCR11, STRIP2, DAZAP1, CPED1, CSPG4, AKAP11, TM9SF4,
NNMT, NR0B1, STS, DZIP1, VEGFC, NCOA7, PDXDC1, FHOD1, KCTD5, CTSD, MCTS1, UBE2R2, EIF4EBP1, ATP5PO, CARD6, IFI6, ADORA1, KARS1, RBM39, PSIP1, SERF2, MAP7D1, WDR59, CARD16, ARCN1,
PIK3R1, KANK2, BET1L, PRNP, IRF3, UBL5, STK36, TLE1, DIO2, PGAP1, PDPR, IDH2, MTAP, ANGPT1, MYPN, TIAL1, FRMD6, ARF6, TOP2A, TUT1, RRAGA, MOB3A, SUMF1, DNAH2, KIF14,
CDC20, MKNK2, FOXJ2, ICMT, CNTRL, GCN1, TMEM43, ZCCHC24, SVEP1, RAD54L, CDCP1, EYA4, CHPF, GDF11, SH2B1, STUB1, PTPRG, SZT2, OGT, FLYWCH1, ZFC3H1, DEAF1, RBM7, EME2, SHMT2,
PON2, SF3B1, GAA, SRCAP, MT1X, IFIH1, DUSP9, TMUB2, CHCHD2, PINK1, TBC1D16, ARID5B, ZNF394, KCNG1, PDGFRL, MARF1, ANPEP, CABCOCO1, PMM1, KRT80, RNF146, PDE6D, CLEC12B, AMMECR1, DPEP3,
SETD5, C1S, UBR5, MLEC, LONP1, APBB2, CORIN, KLF16, F2R, SLC44A1, NAV1, PPL, FBRS, SMIM3, ERMP1, GPR173, DSEL, STX1B, DLGAP5, CALB2, NHSL1, TBX6, NOMO2, ATP11C, GATD1,
TYRP1, CTBS, EVA1A, RPS2, EPRS1, TMED9, PSMD2, SEMA3C, LARS1, VKORC1, RGS3, IMPACT, SLFN13, GREB1L, NDE1, ADAMTS13, ABHD17C, HSP90B1, SLC25A37, POLR3GL, GOLGA8B, MMP16, ZRANB2, RHOBTB3, HJURP,
WDFY2, HMGN2, SPO11, KDM1A, C1GALT1C1, ELOVL6, ALPK1, CKAP5, TNFRSF1A, DMPK, RGS7BP, MAGED1, CEBPB, PCK2, PLIN4, GRN, SCARA5, SULF2, TMEM165, IDUA, UBE2L6, PABPC1L, COL6A2, OAS2, MORN4,
APBB3, TRERF1, USP22, SRP9, ANP32B, TBX18, NTPCR, ZHX3, MCM6, SEL1L3, ZEB2, ORAI3, MBNL2, DHRS1, OAF, PLAU, GFPT2, DBNDD2, CRTAP, HS3ST1, C1R, CEBPD, SHC1, RTN4, PAQR4,
TOM1L2, ZNF646, TSHZ1, FAM114A1, HAND1, CD2BP2, LNX1, ARL6IP1, TGIF1, CLCN7, FBXO17, DYNC2H1, CD320, ATG5, AQR, MFN2, DCAF11, TGFB1, AARS1, CDKN2B, SERPINE2, KPNA6, SBSPON, RP1L1, LMO7,
AMH, SNPH, TRMT112, OXCT1, ATG13, CCDC25, FAT4, KRI1, FOCAD, DNPEP, ANTXR2, ACTMAP, CLMP, ARSA, TBC1D17, TMEM26, IST1, TGFBI, MT1F, S100A6, WDR54, RNLS, C1orf21, NDUFB10, CMTM8,
TSLP, DOCK10, OCRL, PHLDB2, RAET1G, SNX30, RBL2, PDCD1LG2, SLC38A2, SERPINB3, SRSF11, GPX3, LMTK3, TRIM38, QPCTL, OS9, PLCB4, MYO1D, PARP10, LPCAT2, TMEM164, MANF, ARFGEF1, ADAMTS1, MPZL1,
SESTD1, MCF2L2, TCEA2, GTPBP3, LANCL1, ATXN2, GALP, TXNDC5, SOS1, INTS6L, NME3, XRCC5, SLC7A11, AMIGO2, FBXL4, TMEM156, TMEM231, LAMC2, PMAIP1, SRPRA, SERPINB4, ITGB3BP, AIF1L, TOX2, COL12A1,
MEIS2, ATP8B4, KIAA2013, XYLT2, GMPR2, VASN, DDIT4, HAUS6, TM2D1, ELOF1, BRD9, SIPA1L2, COX18, TMEM259, TNS4, MTSS1, METAP2, PLEKHA5, DOCK1, S100A4, MYDGF, IER3, MED21, MTURN, FNDC3B,
PIGT, RPS6KL1, COPA, NIPSNAP2, ACAD10, TMEM25, ZMYND8, LOC102724560, PRPF40B, VAMP1, GOLT1B, TCF7L1, COQ5, ITPKB, KRT7, HEMK1, CEP57L1, H2BC4, AIFM3, PALLD, AGA, DNAJC10, NINJ2, COLGALT1, TTK,
SUN2, TPCN1, MAP2K7, TSC22D1, TLCD5, SGSH, BTN3A2, ARPC3, IFI16, TBL3, SOCS6, RBFOX2, ZFHX4, GET1, EMG1, SLC2A3, PPP6R2, SRRM1, STRA6, KIAA0586, RNF26, MVP, SNCA, ACSL4, CERCAM,
CD24, LPXN, PIDD1, CDON, C14orf119, ZNF516, IMPDH2, EVA1B, MIA3, ZFP92, PIGL, KYAT1, CTSB, PSD3, GCA, CDH24, MANBAL, PHLDA1, CNTNAP4, CNOT1, RPAP1, TGM2, PTK2B, RDX, TKFC,
MAP3K12, SEMA6B, GYG2, POLR3E, NCBP2AS2, B3GNT9, MAOA, RPS15, TYK2, NOMO1, FTO, RAET1E, IFIT1, RPL9, MTUS2, MCL1, STOML2, MARCHF6, TNIK, TBC1D3D, AKR1B1, MXD3, GNAI2, DKK3, ADAM22,
KTN1, NUP37, UGT1A6, MRPL23, NR3C1, NASP, ITGA2, BET1, RTN3, ST3GAL2, ZFPL1, PCNT, ABCA1, NAT14, TRIM62, FUT6, NPIPB11, SPC24, ALDH2, EML4, LGALS1, CUL4B, RAB31, LMNB2, CCP110,
CIRSR, MPHOSPH9, TIMMDC1, PAPPA, ZNF280A, HMGB2, TUT4, NLRP14, MT2A, TMEM64, PEX2, CTSC, MLST8, PLSCR4, HSP90AB1, OSBP, PDE7B, PRKAA1, LTBP4, TPBG, IFFO1, SOX7, CAVIN2, NIBAN1, ELAVL1,
MAST4, CHMP1B, INPP4B, SLC41A1, FGFRL1, FASN, SOCS3, TBC1D24, TXNDC12, TMEM121, TSPAN15, VPS8, GADD45G, ABCG1, SCARB1, C2CD2, CYBC1, DDB2, POLD4, PLCG1, FAM120A, KIF1B, DHX58, NAA80, TREM1,
DAND5, MBNL1, C5AR2, OTUD1, FABP5, SH3PXD2B, RAB27B, SPRY3, PLBD2, ROBO3, KREMEN2, CD109, CELSR1, RUNX2, SLC12A8, TMEM123, NDUFV1, MARVELD1, NUPR1, SACK1A, ANLN, TAS2R19, KIF26A, TBL1XR1, RGL3,
MBOAT7, SLFN5, POLE3, SCO2, HS3ST3B1, ATP2B1, DNM3, CCDC33, PRKCA, KEAP1, EYA1, AURKAIP1, TIMM29, GLI4, RMI2, PGRMC1, FRY, NFE2, SEC13, PNRC1, GALNT6, HS3ST3A1, SKIC2, TRAF7, SEMA3F,
WNT6, ADAM19, ERP29, ABCA7, DOCK11, DROSHA, IFT74, CLEC12A, GLG1, ITGA5, EIF2B1, COPS7A, UAP1, SELENBP1, MBD6, TNFRSF11B, SOX4, TUBB4A, ORC3, SYCP2L, BRINP1, TMEM39A, CYRIB, NCAPD3, NEK7,
CUL7, TVP23B, ACTC1, ATL1, KLRC4, PIP4P2, RILPL2, DTWD1, COL5A1, SPOCD1, SPEG, FBXO44, CPSF3, STEAP4, GABRE, ASB13, PDZD7, PTPRK, SLC7A8, SRGN, TPD52L1, MDGA1, RPS28, TMEM144, GBA1,
CDC37, STXBP2, PIGK, MAF1, CEP170, CBL, MAPK8IP3, PDGFC, APOBEC2, FGF13, DTX3, TNKS, REXO1, LETMD1, ANKFN1, GBP2, BRK1, DHX34, UBE2T, FBN2, PTPN14, THEMIS2, PCDH7, RAC2, C1GALT1C1L,
YPEL3, IL1RAP, ILF3, MUTYH, GDI1, NCAPG, DYRK4, KRABD3, RSAD2, TIMM44, PPM1L, AGPAT4, S1PR3, PRPF38A, AXL, DHX38, TUFM, RECQL, TSPAN6, TEX15, KYAT3, PTPMT1, NINJ1, BMP5, CDC42BPB,
PLTP, PAX8, KRT10, SCD5, GLRB, P4HB, MBOAT2, KIRREL1, RACGAP1, IL20RB, PTPN1, TP53INP1, KDELR2, CLSTN3, VPS35L, PHKG2, CENPO, CRIP2, ARHGEF19, RAPGEF3, PLAT, BSDC1, SLC25A27, PIGY, COQ8A,
LGALS3BP, POU4F1, NR1H4, MAGEB2, TLR6, EMC1, IGFBP4, C11orf68, MXD1, GALC, MNS1, ABCB9, CBR4, VHL, MOCOS, SHISA4, TBC1D23, THYN1, ARHGAP1, CDKN2A, NCOR1, SNAI1, GPSM3, NRP1, COL16A1,
IGF2R, PRDX3, SF3A2, NUMA1, JRK, PTGS1, ZNF358, CSNK1G2, PLEKHG5, KCNMB4, PPT1, TRAF3IP2, MPLKIP, SNAPC2, EME1, PPP2R3A, TRAP1, PLEK2, CHD9, RASSF1, FXYD5, TMED4, ATG7, TLE6, CTSA,
SNRNP70, RAB26, ADAM9, ATP8B1, VPS39, HOOK2, OR51B5, LRRC8D, SBSN, RBMS1, CHMP5, STAT1, HYOU1, TTC39C, NR2C1, FGFR1OP2, TSPYL4, NTHL1, GREM1, PDGFRB, GFOD1, PARN, CRELD1, LOXL2, LAMC1,
WASHC3, HPD, PHF21A, PAEP, ADGRL1, ITGA2B, FOXRED1, SORT1, RAD21, TFPI, CDC25B, PTPRF, FAH, EIF4A2, C1D, MAN2A1, CCT5, UHRF1, TM7SF3, PTBP1, ANAPC5, PHF6, PHGDH, RAD23A, KIF2C,
CTXN1, BABAM1, PRSS23, IL1RAPL2, PCDH9, PTHLH, BUB1B, TBX20, CPNE8, LPCAT4, PTK7, AKR1C3, DNM1, GINS4, TMA16, UBE2I, ARFGAP1, TRIM66, XIAP, TNS2, PGLS, KCNH8, TNFRSF10D, AHR, KNSTRN,
TMEM205, SMARCA4, FKBP8, TIMP2, THOC2, KLRC2, SEC24D, SLC44A2, HPS3, CIRBP, HSD17B11, TENT5C, H2AC6, MAP4K5, TTYH3, CDCA8, ICAM5, ARFGAP3, SPTSSA, SCNN1A, PWWP3A, SUSD5, C11orf71, ANKRD50, CD44,
PSMB2, P2RX7, SLC38A3, RNPS1, TCAF2, DDX55, ELOVL4, STT3A, ANK3, MARS1, SSRP1, PDE1A, PEG10, NRP2, SYF2, KDM4A, STAT2, CCNF, SREBF1, USP45, DNASE2, NID1, SPATC1L, VWDE, RAD52,
FBXL20, ATRAID, PLCD4, CSDC2, NCOA3, CCT6A, BMERB1, LRRC37A2, ADAMTS15, FNDC4, IP6K3, PHKB, KIAA0319L, CALCOCO1, MAGEF1, GPNMB, PHC1, NEIL3, CFB, ATP5F1D, WDR24, DSE, UBXN7, PHC2, TNXB,
WRNIP1, RARS1, MARCKS, HSD17B12, MGST1, RAB28, SEC61G, NME7, MMAB, IRX2, ZNF883, SLC9A2, DNAJA2, PRP4K, TUBE1, SYNGAP1, PDZD2, LTB4R, FBLN2, SLC25A5, RASSF3, GNL2, SSR2, CBX5, PRDX2,
ZHX2, NDUFS7, CREB3L1, TRPA1, RAVER1, ETFB, CD37, GLB1L, SERINC3, WDR6, ARL6IP6, FBLIM1, TRAFD1, GTF2H3, COL4A5, FBN1, TBC1D5, SEMA4B, FDFT1, SNAPC1, XAB2, TLE5, PLD3, PTPRM, SGTA,
TANK, PLPPR2, OAZ1, ROS1, SLC33A2, DDX54, CHAF1A, CASP4, SIL1, SAFB2, ITIH4, PREX1, IBTK, SYNE3, DLG5, MAML2, LURAP1L, TMED3, PTGR2, TARS2, MAPK7, SHOX2, ATAD2, RBM47, FSD1,
ANXA1, DMBX1, TMT1A, SH3BGRL3, SMARCA1, ITGA1, H2AZ1, EXOC1, IL17RC, CHRNA9, ECSIT, SLC39A10, HCFC1R1, PLEKHF1, DDX60, NUSAP1, PACSIN1, RAB3GAP1, NRDC, MAP3K4, SUGP2, ENC1, RNPEP, SH2B3, RBM23,
KIF22, SMARCA2, IMPA2, CT83, WASF2, PFDN2, VWA5A, FANCG, ADD3, LUC7L, ZNF71, UQCRC2, ATOSB, CDT1, SDC3, DENR, KAZN, KSR1, ZNF827, METAP1D, ARNT2, MIB1, DCBLD2, CFAP20DC, SPOP,
TP53TG3F
